# LJP005 HCC515 24H-radicicol-0.12

Organism: Homo sapiens
Source: Enrichr library LINCS L1000 Chem Pert
Set type: genes differentially expressed after treatment with a drug or compound
Resource: https://clue.io/

Up-regulated or higher (33):
- EFEMP1 (EGF-like fibulin extracellular matrix protein 1)
- TARP (TCR gamma alternate reading frame protein)
- ABCC5 (ATP binding cassette subfamily C member 5)
- OAT (ornithine aminotransferase)
- IGLJ3 (immunoglobulin lambda joining 3)
- IGHD (immunoglobulin heavy constant delta)
- EFHD1 (EF-hand domain family member D1)
- CYP4B1 (cytochrome P450 family 4 subfamily B member 1)
- UCP2 (uncoupling protein 2)
- IGL (immunoglobulin lambda locus)
- IGKV4-1 (immunoglobulin kappa variable 4-1)
- ADRB2 (adrenoceptor beta 2)
- COL4A5 (collagen type IV alpha 5 chain)
- FGG (fibrinogen gamma chain)
- GSTM3 (glutathione S-transferase mu 3)
- IGKV1-5 (immunoglobulin kappa variable 1-5)
- TM4SF4 (transmembrane 4 L six family member 4)
- SPTSSA (serine palmitoyltransferase small subunit A)
- SERPINI1 (serpin family I member 1)
- IGKV3-20 (immunoglobulin kappa variable 3-20)
- MSMB (microseminoprotein beta)
- BEX3 (brain expressed X-linked 3)
- IGLV2-23 (immunoglobulin lambda variable 2-23)
- PALLD (palladin, cytoskeletal associated protein)
- ACTA2 (actin alpha 2, smooth muscle)
- E2F2 (E2F transcription factor 2)
- LBH (LBH regulator of Wnt signaling pathway)
- CSRP2 (cysteine and glycine rich protein 2)
- SIK1 (salt inducible kinase 1)
- OLFML2A (olfactomedin like 2A)
- FGA (fibrinogen alpha chain)
- IGLV3-19 (immunoglobulin lambda variable 3-19)
- TNFSF10 (TNF superfamily member 10)

Down-regulated or lower (41):
- L1TD1 (LINE1 type transposase domain containing 1)
- NFE2L3 (NFE2 like bZIP transcription factor 3)
- LOX (lysyl oxidase)
- IGFBP5 (insulin like growth factor binding protein 5)
- STK10 (serine/threonine kinase 10)
- CPE (carboxypeptidase E)
- OLFM4 (olfactomedin 4)
- HLA-DRA (major histocompatibility complex, class II, DR alpha)
- KIF20A (kinesin family member 20A)
- NR3C1 (nuclear receptor subfamily 3 group C member 1)
- NPTX2 (neuronal pentraxin 2)
- FOSL1 (FOS like 1, AP-1 transcription factor subunit)
- CLCA1 (chloride channel accessory 1)
- FKBP14 (FKBP prolyl isomerase 14)
- MGLL (monoglyceride lipase)
- S100A6 (S100 calcium binding protein A6)
- TFF1 (trefoil factor 1)
- RPS27L (ribosomal protein S27 like)
- MMP3 (matrix metallopeptidase 3)
- LRRC17 (leucine rich repeat containing 17)
- XYLT1 (xylosyltransferase 1)
- EPHB2 (EPH receptor B2)
- SEC61G (SEC61 translocon subunit gamma)
- JUN (Jun proto-oncogene, AP-1 transcription factor subunit)
- SPINK4 (serine peptidase inhibitor Kazal type 4)
- PLA2G2A (phospholipase A2 group IIA)
- ITM2A (integral membrane protein 2A)
- IL1R2 (interleukin 1 receptor type 2)
- FGF13 (fibroblast growth factor 13)
- PNMA2 (PNMA family member 2)
- SERPINA1 (serpin family A member 1)
- CTTN (cortactin)
- ATP8A1 (ATPase phospholipid transporting 8A1)
- CHI3L1 (chitinase 3 like 1)
- FXYD5 (FXYD domain containing ion transport regulator 5)
- KRT20 (keratin 20)
- HLA-DPA1 (major histocompatibility complex, class II, DP alpha 1)
- OPN3 (opsin 3)
- NNMT (nicotinamide N-methyltransferase)
- ARL4C (ARF like GTPase 4C)
- RBM34 (RNA binding motif protein 34)
